Organism: Mus musculus
Source: Enrichr library RNAseq Automatic GEO Signatures Mouse
Set type: genes differentially expressed between conditions of a GEO RNA-seq study

Up-regulated or higher (250):
Fcrl2, Serpinb2, Prr13, Hdc, Wfdc17, Slc11a1, Ighg2b, Hpse, Pla2g7, H2-Ob, Sirt7, Efhd2, Slc2a6, H2-Aa, Eno1, Psap, Plcg2, Cyp2ab1, Iglv2, Ighv3-6, Vill, Ccl9, Evi2a, Cxcl16, S100a9,
Rnase6, Gpr141, Tspan32, Cd209a, GM14548, Rfx8, Ctdsp1, Fcgr3, Unc93b1, Irag2, Tbxas1, Nfe2, Arhgap9, Pitpna, Itgb2, Igkv8-27, Igkv12-46, Mcemp1, Fes, Gsr, Cd52, Haao, Arhgap25, Tmem86a, Cd84,
Gpr183, BC147527, Lgals3, Pilra, Ctss, Klrg1, Arl11, Milr1, Gmfg, Capg, Ms4a4c, Ncf4, Pfkfb4, Rac2, Map4k1, C1qb, Gngt2, Slc30a2, Ankrd45, Ptpn6, Uqcrc1, Ncf2, Susd3, Lilra6, Man2b1,
Cd101, Cd177, Pgcka1, Arhgdib, Galnt9, Nubp1, Ikbke, Nckap1l, Glipr1, Gimap3, Fcna, Mcub, Ethe1, Igkv8-30, Pglyrp1, Alox5, Cnp, Pilrb2, Arpc4, Cotl1, Oas1a, Slfn2, Cyp11a1, S100a8, Aldh1b1,
F10, Tmem268, Clec4a2, Pira2, Alox5ap, H2-Ab1, Spib, Cd6, Lair1, Igkv8-19, Card11, Sirpd, Arg2, Pirb, Cd300ld, Shisa5, Cd300lb, Gmpr, Cd300a, Bid, Aif1, Aldh3b1, Pnkp, Cyp4f18, Hvcn1,
Itgb7, Ighm, Igkv14-111, Irf5, Gpr35, Cfp, Pld4, Il16, Cxcr5, AI467606, Igkv6-32, Matk, Hk3, Clec12a, Ccnd1, Alox15, Fcrl1, Fgr, Retnlg, Lat2, Trem1, Ccr2, Ltb4r1, Arhgap4, Cldn4,
Myo1g, Ms4a4a, Ifitm6, Fermt3, Igkv6-15, Arhgef37, Iglc1, P2ry10b, AB124611, 1600014C10Rik, Lsp1, Pkn1, Eno3, Evi2, Cnr2, Ctsh, Adgre1, Phf11b, Flt3, Itgb2l, Ms4a6b, Fcgr1, Rab32, Atp7b, Hacd4,
Fcer1g, Tpd52, Hcls1, Serpinb10, Gm2a, Coro7, Ighv1-15, Spi1, Ighv11-2, Clec4a1, Pstpip1, Lrtm3, Gpr18, Tarm1, Apobec1, Smpdl3a, Cyp4f16, Rgs18, Arl6ip5, Pigs, Ntpcr, Slc28a2, Gapt, Lpcat2, Pacsin1,
Ptpro, Igsf6, Sirpb1a, Fcgr2b, Tbc1d10c, Tifab, Iglv1, Ccl6, Trav7-4, Cyba, Sash3, Fxyd5, Tmem242, Plbd1, H2-DMb2, Ms4a6d, Traf3ip3, Cyth4, Gimap7, Klhl6, Mmp8, Clec4a3, Rasd1, Fcer2a, Ccdc146,
Selplg, Mmp9, Pkm, Tyrobp, Ebi3, Il10ra, Tnfrsf13b, Cd19, Nadk, Rhof, Fgd2, Myo1f, Apoc2, Cxcr3, Tlr6, Atp1a1, Adss1, Slamf9, Fam89b, Mpeg1, Clec4e, Smpdl3b, Cd53, Arhgap15, Ehd2

Down-regulated or lower (249):
Il6, Pdgfra, Rnf20, Bmp5, Ttbk2, Thbs1, Arrdc3, Ank2, Aox1, Arhgap32, Sos1, Tgfbr3, Limch1, Spon1, H6pd, Col16a1, Adamts10, Prnd, Bmp3, Itga8, Tcf21, Ppp1r10, Pappa2, Tead1, Dcun1d4,
Spry1, Fbxo45, Sox5, Cntf, Acss3, Thap2, Lamc3, Evc, Poglut2, Klf15, Errfi1, Gm14308, Acta1, Sbf2, Mat2a, Cyp7b1, Tnfaip6, Egfr, Lamb2, Eml2, Ccn1, Robo2, Bag3, Pcnx3, GM10800,
Fzd7, Atp1a2, Adamts1, Zfp26, Dmd, Pik3r1, Cplane1, Fhl1, Alms1, Rhbdf2, Serpine1, Txndc16, Snx33, Grb10, Fmo2, Col6a2, Sytl2, Stxbp4, Myh11, Bmpr1a, Osbpl6, Negr1, Sptbn2, Adamts15, Enpp5,
Arhgap20, Tmem39a, Cxcl1, Pakap, Sorbs2, Zfp869, GM21897, Ppl, Palld, Dnajb4, Zfp809, Gm17132, Srebf1, Mamdc2, Faim2, F2r, Ppp1r12b, Rnf217, Myo1b, Cdo1, Nr4a2, Lrp3, Gm10039, Phldb1, Zfp979,
Enpep, Dgkb, Neo1, Twsg1, Card10, Ddr2, Crebl2, Slc10a6, Colec12, Pla2r1, Sdc4, Amotl2, Ablim3, Gpr153, Pwwp3b, Map10, Fgfr4, Zrsr2, Creb3l2, Srgap1, Ednra, Cfl2, Tmem47, Zbtb20, Ltbp4,
Pcdhgb4, Mecp2, Zfp267, Slc16a9, Arhgef17, Syt1, Grem2, Farp2, Osmr, Arhgef12, Cbx6, Crim1, Antxr1, Ogn, Epha1, Col6a3, Kctd12b, Ptbp2, Ghrhr, Gm37515, Mafk, Lclat1, Ppp2r3a, Gm42927, Tnfrsf19,
Ddx3x, Pcdhga11, Myh10, Ptgis, Slc2a4, Gprasp2, Gm3052, Lama4, Des, Peak1, Angpt2, Mme, Dmpk, Art4, Rap2a, Ttc3, Gm4841, Stx1b, Cxcl5, Dst, Ccdc158, Slc30a4, Steap2, Scn3a, Cdc42bpb,
Mkx, Ntrk3, Fgf7, Raver2, Col12a1, Pcdhga10, Adamtsl2, Id3, Cttnbp2nl, Rbms3, Igsf10, Dimt1, Ier3, Adam21, BC068281, Ifi44, Bmper, Zfhx4, Hmcn1, Epha3, Gm21985, Ift80, Fcsk, Myo3b, Ssc5d,
Gmnc, Ttn, Gm45038, Atf3, Unc5c, Sphk1, Arhgap21, Nox4, Tubb4a, Sema5a, Mapt, Adamts17, Atf7, Trim2, Stard13, Fhod1, Gli2, Bche, Gm42669, Myo1d, Boc, Cxcl10, Tmcc2, Tnfrsf12a, Zfp719,
Tnc, Slc38a2, Smarca1, Lats1, F830016B08Rik, Hhip, Itga2, Myocd, Nebl, Setbp1, Slit2, Pi15, Cacna1c, Ago4, Zfp85, Pcdhgc3, Pde1a, Fosb, Ism1, Il1r1, Pappa, 2610008E11Rik, Slc7a10, Emilin1

Gene list: Alveolar Lethal Pneumonia Type-1 GSE93085 1
Study: GSE93085
